# CRCGN009_HEPG2_24H:O23

Organism: Homo sapiens
Source: Harmonizome dataset Carcinogenome Chemical Perturbation Carcinogenicity Signatures
Set type: small molecule perturbation
Association: gene-small molecule perturbation associations by differential expression of gene following small molecule perturbation
Measurement: gene expression by L1000 assay

2-[(1,1,2,2-tetrachloroethyl)sulfanyl]-3a,4,7,7a-tetrahydro-1h-isoindole-1,3(2h)-dione 1.3 um perturbation at 24 h in HEPG2 (Carcinogenome)

Increased expression (25):
STK10 LCN2 PLS1 RPP38 MAPKAPK5 CHMP6 GPER1 INPP4B PPARG JADE2 CDPF1 STIMATE MYLK DENND2D UBQLN2 MOK CHEK2 PEX11A EPN2 FPGS TAC4 MCUR1 CCL2 CEP57 KCNK1

Decreased expression (25):
- IARS2 (isoleucyl-tRNA synthetase 2, mitochondrial)
- TLR4 (toll like receptor 4)
- ZNF586 (zinc finger protein 586)
- PEG10 (paternally expressed 10)
- NT5DC2 (5'-nucleotidase domain containing 2)
- HMG20B (high mobility group 20B)
- MAPK13 (mitogen-activated protein kinase 13)
- TARBP1 (tRNA guanosine 2 -O-methyltransferase TARBP1)
- DNAJA3 (DnaJ heat shock protein family (Hsp40) member A3)
- OXA1L (OXA1L mitochondrial inner membrane insertase)
- HACD3 (3-hydroxyacyl-CoA dehydratase 3)
- CNDP2 (carnosine dipeptidase 2)
- LDHD (lactate dehydrogenase D)
- GOLT1B (golgi transport 1B)
- CDC20 (cell division cycle 20)
- RFC2 (replication factor C subunit 2)
- CSK (C-terminal Src kinase)
- CHMP4B (charged multivesicular body protein 4B)
- DDIT4 (DNA damage inducible transcript 4)
- HMGCS1 (3-hydroxy-3-methylglutaryl-CoA synthase 1)
- CASP7 (caspase 7)
- EIF5 (eukaryotic translation initiation factor 5)
- RALA (RAS like proto-oncogene A)
- ERBB2 (erb-b2 receptor tyrosine kinase 2)
- BIRC2 (baculoviral IAP repeat containing 2)
